Gene list: Painful Non-Painful Nf2 Set2 GSE138346 1
Species: Homo sapiens
Database: Enrichr library RNAseq Automatic GEO Signatures Human
Study: GSE138346
Set type: genes differentially expressed between conditions of a GEO RNA-seq study

Up-regulated or higher (250):
NLK, MTHFD1L, HOXC5, PLEKHA7, RP5-1028K7.3, ZCCHC17, AIF1L, NAP1L3, AC000095.9, MTFR1L, TMEM208, CD93, OXTR, TMEM258, BP-21201H5.1, AZGP1, HIPK4, BTBD18, SNRNP25, OXNAD1, MAG, XIRP2, KLB, RTN4R, OTUD7B,
TAX1BP3, MST1, ATP8B5P, CNTNAP3P5, TTC9, ADCY6, CUEDC2, PGP, TAF7, FGFBP3, RDH5, STX16-NPEPL1, ACHE, TCF7, RP11-614F17.1, RP11-638I2.10, APLP1, ITM2C, RP11-111K18.1, WARS1, PRX, TRPV1, LIMCH1, PDRG1, BMP8B,
AC129492.1, BOK, HOXC6, HOXB2, EMX1, VLDLR, ARL3, IL17B, ALPL, HHIP, CLDN19, GGCT, ARAP3, RPS26P15, CTPS1, INPP5E, UQCC2, LONRF2, RP11-211N8.3, C16orf82, HS6ST2, H2BC19P, DIRAS2, MED8, BRSK2,
SV2A, LRRC8B, ZNF625-ZNF20, NCMAP, CEMIP2, IL16, SLC26A2, GPR158, FGFBP2, MAOB, TTLL9, SEPTIN3, ALDH7A1P4, CTNS, KIAA1958, NID1, AVPI1, CEP85, RHEBL1, CTNNA1, COX5BP2, TLCD1, SYT17, ADPRHL1, DENND5A,
NPIPB15, KCNK12, ZNF101P2, CAMK2B, FEM1C, SEZ6L2, MUC12, SH3BP5, NFASC, EFNA1, SLC10A1, MLIP, LAMA1, TMT1B, RAN, RP11-1016B18.1, ABCC8, KIF19, RBPJP7, ASPHD1, VAMP5, ARHGAP19, DYNC2I2, SV2C, SERPINE2,
VARS2, S1PR3, SF3A3, SHISA7, NTRK2, RAP1GAP, INPP5F, MC1R, SRRM5, GPT2, STAMBP, STK16, PSME1, CDKN1C, MT1E, BTBD17, PLAT, RPL26L1, MPRIP, ADAMTS16, OR7E14P, SORT1, TBP, NPM1P50, BDNF,
MAGI1, RP11-281J9.1, HOXC4, SHC4, BZW2, ECEL1, COL12A1, EYA2, PLXNA4, F8A3, LPL, MTND4P9, DOCK3, BEX1, MDK, FSTL5, APEH, RP11-407P15.1, GRIA2, FBXL15, TNFRSF21, AKAP3, GATM, CLCN2, NT5DC3,
HSPA12A, MRPL41, DUSP16, MAPK8IP1, FLNB, CELSR3, ADAMTS9, SECISBP2L, CCAR2, PTPRU, PROS1, NEDD1, GJB1, MTCL1, RPS6KA2, SPIRE1, ADO, GALNT17, TNFRSF17, AC005105.2, H2AC25, HAPLN4, DRP2, FARP2, NTRK3,
MPZ, DSPP, SNX25, CSGALNACT2, FHL3, VAT1L, GPR62, DHH, ISG20, MTARC1, CTD-2583A14.11, BIN3, ASTE1, ARHGEF40, ATP1A1, MAP1LC3B, BAIAP2, C16orf46, PRUNE2, RNF220, SNRPG, FRMD8, NAV2, GRAMD1B, RPSAP38,
TANC2, LEAP2, DIRAS3, SAMD4A, SRGAP2B, CERS2, ZNF518B, ITSN1, CUX1, RP11-124L9.6, KLHDC8A, TMPRSS5, FXYD6, ITIH3, GAPDHP66, BMERB1, CDH7, BTG1, ZIK1, ENTREP2, SMIM10L1, PNMA8A, SHPK, RP11-72K17.2, POU3F1

Down-regulated or lower (249):
AADACL2, ABI3BP, ABLIM1, AC005477.1, AC091492.2, AC096921.2, ADAMTS3, ADGRF2P, ADGRL2, AKR1C1, AKR1C2, ALOX12P2, ANKRD50, AR, ARHGAP32, ARHGAP42, ARHGDIG, ARRB1, ASAP3, ASIC1, AWAT2, BANK1, BNC2, BSNDP2, C12orf56,
C12orf75, C1orf21, C1orf94, C22orf23, CADM2, CAP2, CAPN6, CARMIL1, CBFA2T3, CCDC102A, CDH3, CGNL1, CHAD, CHD3, CHRD, CIMAP3, CLMP, CNTN1, CNTN2, COL11A1, COL16A1, COL4A5, CORO6, CREB3L1, CRHBP,
CYP4B1, CYP4F8, CYP4X1, CYP4Z2P, DACT1, DAPK2, DCLK1, DDI1, DENND2A, DENND2D, DHRS9, DLG1, DNAI3, DPY19L2P1, DRD1, DSEL, DUX4L50, EBF3, EDA, EDNRB, EGFR, EIF4BP2, ELFN2, EMID1, EPHB3,
ERICH3, EVA1B, EYA4, FABP5, FAM124A, FAM135B, FGFR2, FHIP1A, FLRT1, FOXD1, FOXP2, FOXS1, GALNT8, GARNL3, GCNT2, GFRA2, GFRA3, GLI1, GOLGA6L22, GPNMB, GPR155, GRAMD2B, GRIK2, GRM3, GS1-115G20.2,
HES6, HHIPL1, HIC1, HRH1, HSPA12B, HTR2A, IGF2, IGF2BP3, IL17RD, IL1RN, INPP4B, IQANK1, ITGA2, ITGAV, KCP, KCTD9P1, KIAA1217, LAYN, LILRB5, LIPG, LSAMP, LYPD6B, MAL2, MAPRE2, MATN2,
MCC, MEIS2, MEOX1, MEOX2, MFAP4, MFAP5, MICALL1, MINDY4, MMRN1, MPZL1, MRC2, MTSS1, MYEOV, MYH7, MYO16, MYOT, NEBL, NHSL1, NHSL3, NIBAN1, NOS1, NPY5R, NR6A1, NRP2, OLFML1,
OSR2, PAPSS2, PCSK5, PDGFC, PDZRN4, PES1P2, PKDCC, PKHD1L1, PLA2G4D, PLA2G7, PLAGL1, PLEKHA6, PMAIP1, PNPLA1, PODN, PPARG, PPFIA2, PPP2R3B, PRDM8, PRLR, PRSS12, PTCH1, RAB3B, RASGRP3, RASL12,
RETREG1, RGS6, RGS9, RNF217, RORC, RP11-114F3.2, RP11-12A2.1, RP11-184J23.2, RP11-278J20.2, RP11-317F20.2, RP11-576C2.1, RP11-693N9.2, RP11-71C5.2, RP11-768G7.1, RP5-1092L12.2, RPA4, RPL9P16, RPS4Y1, RXRG, SAMD5, SFRP2, SFRP4, SKA3, SLC16A7, SLC16A9,
SLC1A7, SLC22A3, SLC24A2, SLC38A1, SLC51B, SLC7A8, SNCAIP, SORD, SOX7, SOX9, SPAG17, SPNS2, SRC, SSPN, ST3GAL5, SYNC, TAL1, TBX18, TENM2, TGFBR2, THAP12P2, THSD1, THSD4, TIAM1, TIFAB,
TMEM119, TMEM37, TMEM47, TMPRSS13, TNFAIP2, TP63, TRIL, TRPA1, TSC22D1, TSPAN13, TSPAN8, TXLNB, UNC5B, UNC5C, USP9YP14, VDAC2P1, VIPR1, VWDE, WNT5B, WWC1, XRRA1, ZFP36L1, ZIC1, ZIC4
